Organism: Homo sapiens
Source: Enrichr library LINCS L1000 Chem Pert
Set type: genes differentially expressed after treatment with a drug or compound
Resource: https://clue.io/

Up-regulated or higher (203):
BSPRY, HNRNPA3, GABRA3, CTDP1, RREB1, HNF4G, CILP, PLXDC1, RITA1, HUS1, DDB2, CD40, REG1CP, UBQLN2, NRIP3, CYP1A2, HSP90B1, EED, ANGPT2, SLC3A2, CRYGC, BBX, ARHGEF3, CDYL, TLCD3A,
MPC2, PRX, HGD, ATP2C1, IL22RA1, ATP13A1, C11orf71, ADAM18, NQO2, CNGB3, HDGFL3, APOE, CRYGB, VEGFA, AIRIM, AKAP8L, REEP4, ANGEL2, AKAP9, DMD, CNTN1, ANP32A, IGHM, HCRT, BAP1,
VCAM1, RFX1, CSHL1, PKP3, CBX3, GADD45A, DICER1, DAPK1, PRPSAP2, ATP1B2, RPA1, BSN, KLHL11, PRKAG2, HLF, XK, COPS7A, SSTR3, HSPH1, ADAM10, RFC5, ZC3H7B, TAOK1, NPEPL1, C1orf56,
ATG13, JPT2, ASRGL1, JUN, C5, CCHCR1, TGFB2, NPY, BTD, CCDC59, SIKE1, CHAF1B, DBI, ACTG1, ICAM3, MPIG6B, DLGAP2, CYLD, AP2S1, DEFB1, TJAP1, FSCN1, CDH3, ANKRA2, ITPR3,
FAIM, PODNL1, RPL18, MNAT1, RTCB, PTPRJ, TRIM13, MSX1, SOX11, FOSL2, ACTN2, STIMATE, PTK2B, TRAP1, IFNGR1, GPR22, CRTAP, RPA2, SOD2, NREP, TCERG1, SLC5A6, RNF167, HSPA1L, BEX4,
H4C4, NOP16, BTG1, RFPL2, FNBP1, CTBP1, CALU, MELK, CUL5, DCLK1, HEMK1, CCDC25, BCL6, CYP2J2, AURKA, IGFBP1, ADCY2, POLE2, DSC2, CEP72, TBC1D9B, CEP104, FOXC2, CCL25, AQP1,
PTGDR, PCDH7, KNL1, CYP2W1, NUSAP1, PKLR, MAIP1, IGFBP2, ZNF132, CPA2, NARS1, RHOV, CBLL1, ERC2, UBE2C, KIF5C, TBC1D1, NOS3, STXBP2, KIRREL1, PLXNA1, FRS3, ZNF586, CHRNA9, NOX4,
ARID1A, REEP5, RGS5, EIF3M, ATP6V1E1, CACNA1D, SLC22A1, DDX28, PTMA, SPINK2, LDLR, GGA2, KLHL21, APEH, CACNG4, PRCP, FBXL12, ELAVL1, PHGDH, COL8A2, CUL4B, SLC25A13, SIRT3, ISYNA1, VWA7,
YJU2, TAF4, EDA2R

Down-regulated or lower (110):
- ABCC6 (ATP binding cassette subfamily C member 6)
- ABCC8 (ATP binding cassette subfamily C member 8)
- ACSBG1 (acyl-CoA synthetase bubblegum family member 1)
- ADCY9 (adenylate cyclase 9)
- ADGRB1 (adhesion G protein-coupled receptor B1)
- AMDHD2 (amidohydrolase domain containing 2)
- APBB2 (amyloid beta precursor protein binding family B member 2)
- APMAP (adipocyte plasma membrane associated protein)
- ASB1 (ankyrin repeat and SOCS box containing 1)
- ASF1A (anti-silencing function 1A histone chaperone)
- ASGR1 (asialoglycoprotein receptor 1)
- ATF6 (activating transcription factor 6)
- ATP2B1 (ATPase plasma membrane Ca2+ transporting 1)
- ATP5MJ (ATP synthase membrane subunit j)
- ATP6V1C1 (ATPase H+ transporting V1 subunit C1)
- ATP9A (ATPase phospholipid transporting 9A)
- B3GALT1 (beta-1,3-galactosyltransferase 1)
- BAHD1 (bromo adjacent homology domain containing 1)
- BCAR3 (BCAR3 adaptor protein, NSP family member)
- BCAT1 (branched chain amino acid transaminase 1)
- BCL6 (BCL6 transcription repressor)
- BLMH (bleomycin hydrolase)
- CAPN1 (calpain 1)
- CAPNS1 (calpain small subunit 1)
- CARMIL1 (capping protein regulator and myosin 1 linker 1)
- CCDC33 (coiled-coil domain containing 33)
- CCDC40 (coiled-coil domain 40 molecular ruler complex subunit)
- CCL22 (C-C motif chemokine ligand 22)
- CCL5 (C-C motif chemokine ligand 5)
- CD164 (CD164 molecule)
- CD47 (CD47 molecule)
- CDC14B (cell division cycle 14B)
- CDC16 (cell division cycle 16)
- CDK16 (cyclin dependent kinase 16)
- CDKL5 (cyclin dependent kinase like 5)
- CHD3 (chromodomain helicase DNA binding protein 3)
- CHRNE (cholinergic receptor nicotinic epsilon subunit)
- CMPK1 (cytidine/uridine monophosphate kinase 1)
- CNIH1 (cornichon family member 1)
- CNOT7 (CCR4-NOT transcription complex subunit 7)
- COL4A6 (collagen type IV alpha 6 chain)
- COL5A1 (collagen type V alpha 1 chain)
- CPNE3 (copine 3)
- CTAG2 (cancer/testis antigen 2)
- DAXX (death domain associated protein)
- DCAF8 (DDB1 and CUL4 associated factor 8)
- DCP1A (decapping mRNA 1A)
- DCPS (decapping enzyme, scavenger)
- DEGS1 (delta 4-desaturase, sphingolipid 1)
- DPP6 (dipeptidyl peptidase like 6)
- DPY19L2P2 (DPY19L2 pseudogene 2)
- DRD1 (dopamine receptor D1)
- DSP (desmoplakin)
- DYNLL1 (dynein light chain LC8-type 1)
- EFCAB11 (EF-hand calcium binding domain 11)
- EGFR (epidermal growth factor receptor)
- EHMT1 (euchromatic histone lysine methyltransferase 1)
- ELK4 (ETS transcription factor ELK4)
- ELMO1 (engulfment and cell motility 1)
- ENOPH1 (enolase-phosphatase 1)
- ENPP1 (ectonucleotide pyrophosphatase/phosphodiesterase 1)
- EPAS1 (endothelial PAS domain protein 1)
- ERAP1 (endoplasmic reticulum aminopeptidase 1)
- ETF1 (eukaryotic translation termination factor 1)
- FBN1 (fibrillin 1)
- FBXO11 (F-box protein 11)
- FDFT1 (farnesyl-diphosphate farnesyltransferase 1)
- FERMT2 (FERM domain containing kindlin 2)
- FMO2 (flavin containing dimethylaniline monoxygenase 2)
- FUBP1 (far upstream element binding protein 1)
- FXYD7 (FXYD domain containing ion transport regulator 7)
- GMPR2 (guanosine monophosphate reductase 2)
- GPATCH3 (G-patch domain containing 3)
- GPR25 (G protein-coupled receptor 25)
- H2AC8 (H2A clustered histone 8)
- HAND2 (heart and neural crest derivatives expressed 2)
- HESX1 (HESX homeobox 1)
- HLA-DRA (major histocompatibility complex, class II, DR alpha)
- HROB (homologous recombination factor with OB-fold)
- IPO13 (importin 13)
- ITGB5 (integrin subunit beta 5)
- JMJD6 (jumonji domain containing 6, arginine demethylase and lysine hydroxylase)
- KIF14 (kinesin family member 14)
- LINC01565 (long independently transcribed non-coding RNA 1565)
- LPGAT1 (lysophosphatidylglycerol acyltransferase 1)
- LSR (lipolysis stimulated lipoprotein receptor)
- MARCKS (myristoylated alanine rich protein kinase C substrate)
- MCFD2 (multiple coagulation factor deficiency 2, ER cargo receptor complex subunit)
- MOG (myelin oligodendrocyte glycoprotein)
- NENF (neudesin neurotrophic factor)
- NRAS (NRAS proto-oncogene, GTPase)
- OGDH (oxoglutarate dehydrogenase)
- OXCT1 (3-oxoacid CoA-transferase 1)
- P2RY13 (purinergic receptor P2Y13)
- PGM1 (phosphoglucomutase 1)
- PSME2 (proteasome activator subunit 2)
- PTGDS (prostaglandin D2 synthase)
- PUM2 (pumilio RNA binding family member 2)
- RAC2 (Rac family small GTPase 2)
- RASA1 (RAS p21 protein activator 1)
- RPN1 (ribophorin I)
- SESN1 (sestrin 1)
- STAT3 (signal transducer and activator of transcription 3)
- STAT5B (signal transducer and activator of transcription 5B)
- TMEM230 (transmembrane protein 230)
- USP14 (ubiquitin specific peptidase 14)
- ZSCAN12 (zinc finger and SCAN domain containing 12)
- ZSCAN16 (zinc finger and SCAN domain containing 16)
- ZYX (zyxin)
- ZZEF1 (zinc finger ZZ-type and EF-hand domain containing 1)

Set: CPC006 A549 6H-manumycin a-10.0
